Gene set: CPC006 EFO27 6H-l-690,330-10.0
Species: Homo sapiens
Database: Enrichr library LINCS L1000 Chem Pert
Set type: genes differentially expressed after treatment with a drug or compound
Resource: https://clue.io/

Up-regulated or higher (80):
ABCB9, ADH5, ADRA1A, AK2, ALDH7A1, AMDHD2, ANP32A, AP1M2, APBB2, ARFIP1, ARHGAP25, ARHGAP28, ASB4, ATP1B2, ATP2B1, ATP6V0E1, BAHCC1, BRD4, BTF3, BUB1, C1orf159, CA12, CASP2, CCDC33, CCDC40,
CCHCR1, CCND3, CD63, CDKN1C, CENPS, CHCHD7, CLEC7A, COPS8, CREBZF, CREM, CTSE, DCP1A, DENR, DNAJA2, DND1, DPM3, DR1, DTNA, DUT, EDA, EDEM2, EIF5A, ENTPD7, EPS8L2, FBXW10B,
FN1, FPGS, FZD1, GAA, GABRB3, GLP2R, GLUL, HAVCR1, HNF4A, HRC, HTRA2, HTT, IL13RA1, INTS3, ITFG2, ITGB3, KIF1B, LCN2, LPCAT4, MYBL2, NOL3, NUDT7, PDIA3, PIN1, PSMB1,
RAB11FIP2, RASGRF1, TNFRSF4, TRIM13, WIPF2

Down-regulated or lower (61):
ABCA6 EPHX2 AOX1 ALDH18A1 HUNK UBAP2L ATP6V0C OR1D2 EPB41L2 PRPF18 SIGLEC8 ZNF821 POLR2B ITGB5 LONP2 MLN GTF3C2 GYS1 ERBB3 CADM4 ATP6V0E2 PPP4C MTMR4 IGFBP6 BCAR3
ZNF10 MAB21L1 GAR1 CD164 LRFN4 LAMA2 SPICE1 CARMIL1 GRK6 PRDX3 ANKRD2 CD44 CEP104 PPP1CA ABCA5 CDC40 HUS1 PCLAF LDLRAP1 PRAF2 ZNF83 BTN2A1 MLEC TNFAIP8 CD55
MRM1 LOC145678 ASGR2 TIMM44 PRKAR1A FLNA OLFML2B KIAA0509 NACA BRCA2 BTN2A2
